Mir-22 Traits Β-Catenin Cscc GSE156255 1
Homo sapiens, Enrichr library RNAseq Automatic GEO Signatures Human

Study: GSE156255
Set type: genes differentially expressed between conditions of a GEO RNA-seq study

Up-regulated or higher (250):
A2ML1, ACVRL1, ADD3, ADSS2, ADTRP, AJAP1, AL022397.1, ALDH18A1, ALDH3B2, ALDH7A1, ALDOC, ALOX12B, AMH, ANXA8L1, APOBEC3B, ARRB2, ARRDC3, ATP6V0A4, BBS2, BHLHE41, BIK, BMF, BMP1, C10orf105, CA2,
CA9, CACNB3, CALHM2, CAPN5, CASP1, CAVIN1, CCDC33, CCL24, CD52, CD70, CD82, CDH23, CDK18, CEACAM5, CELSR2, CERS5, CIB1, CNNM4, COL6A1, CPNE1, CRIP2, CSF1, CTB-52I2.4, CTSV, CXCL16,
CXXC5, CYP2S1, DARS1, DBN1, DENND2B, DHRS3, DRAM2, DRC9, EDN2, EEF1A1P3, ELF3, ENDOD1, ENTPD2, EPB41L1, ERBB3, ESPN, EVL, FAM162A, FAM227A, FBLN1, FKBP10, FRG1CP, GAPDHP72, GARIN5B, GBP2,
GDPD3, GLUL, GPR78, GSDMB, GSN, HAPLN3, HEY1, HILPDA, HOXB1, HOXC13, HPS3, HR, IDH2, IDO1, IFI27, IFI6, IGSF3, IL32, IQGAP3, IRF5, ISLR, ISYNA1, ITGB8, KAZALD1, KCNC4,
KCNN4, KDM1A, KIF3C, KRT15, KRT7, KRT86, KSR1, LGALS1, LGALS9, LOC102724594, LRG1, LY6D, MAL, MAPK15, MC1R, MCF2L2, MELTF, MIR1915HG, MLXIPL, MMP1, MMP15, MMP28, MROH7, MT1E, MT1X,
MX1, NAV2, NCK1, NES, NET1, NEURL3, NMB, NOTCH4, NOX5, NPTXR, NRADDP, OAS1, OAS2, OBSCN, PADI3, PAK6, PALM3, PAX9, PCSK9, PDE7A, PDGFB, PDIA5, PDK1, PDLIM1, PHGDH,
PI4KAP2, PIGZ, PIK3C2B, PKMYT1, PLA2G2F, PLAT, PLB1, PLCE1, POU2F3, PPFIBP2, PPM1J, PRPF38A, PSMB9, PTGS1, PTK2B, PTPRJ, PYGL, RAB11FIP4, RASGRF1, REN, RGS10, RHBDF2, RHBDL2, RHOV, RNF114,
RORC, RP11-1319K7.1, RP11-195E2.2, RP11-235E17.2, RP11-385D13.1, RP11-488C13.1, RPL13P12, RPL26, RPL31, RPS18, RRP7BP, SAMD14, SDC4, SEC14L2, SEC14L4, SEMA4B, SERPINE1, SH2D4A, SH3BGRL, SLC16A1, SLC16A6, SLC20A1, SLC30A1, SLC44A1, SLC4A11,
SLC52A1, SLC6A12, SLC9A2, SLX1B, SMAD3, SMG1P3, SORCS2, SPTBN5, STK39, STRA6, SUSD4, SYNPO, SYT7, SYTL4, TAGLN2, TBC1D8, TGFBI, TGM2, TIAM1, TINAGL1, TINCR, TJP3, TK1, TKT, TMC8,
TMEM107, TMEM243, TMEM91, TMOD1, TNFSF10, TOP1MT, TP73, TRIM29, TRIM56, TRIOBP, TRPC1, TRPV2, TSC22D3, TSPAN15, UBXN11, UNC5B, UTRN, VMA22, WNT2B, WNT4, XYLT2, ZFP64, ZFP82, ZNF341, ZNF362

Down-regulated or lower (250):
ABCF1 AC009950.1 ACSL1 ADAM28 ADAMTS14 ADAMTS6 ADGRA3 ADRB2 AFF1 ALDH1L1 AMIGO2 ANKRD17 ANKRD50 ANTXR2 ANXA1 ANXA3 ANXA5 AP1AR APBB2 APOOL ARAP2 AREG ATP5ME AXL BCAT1
BCHE BIRC5 BLTP1 BMP2 BMP2K BOD1L1 C1orf116 CAMK2D CASP3 CAV1 CCDC149 CCL3 CD163L1 CD2AP CD79A CDH13 CDK6 CFAP97 CFH CGB5 CISD2 CLCF1 CLCN5 CLOCK CNFN
CRCT1 CTBP1 CTD-2550O8.5 CTD-3138B18.4 CXCL8 CYP1A1 CYP4F11 DAPP1 DCTD DDX11L1 DEFB103A DEFB103B DGKQ DHDH DKK1 DNAJB14 DUSP14 ECM1 ELMOD2 ELOVL6 ENTPD3 EREG ETFDH FAM133A FAM25A
FAT1 FBXL5 FEZF1 FGF2 FGFRL1 FILIP1L FN1 FNIP2 FOLR3 FOXN2 FRAS1 FST G3BP2 GAS6 GCLC GGCT GJB4 GNL1 GPR143 GPR153 GPR176 GPSM1 GUF1 GULP1 HAS2
HBE1 HBG2 HEPHL1 HIPK2 HLA-DPA1 HLA-DRB3 HLTF HMGB3 HOMER1 HTT IDUA IER3 IGFBP7 IL13RA2 IL1R2 IL36B IL36G IL36RN IL6ST INPP4B KCNG1 KCTD12 KIAA0232 KIF13A KLHL2
KLK10 KPRP KRT33A KRT33B KRT5 LCE1C LCE1F LCE3D LCORL LEPR LETM1 LMO7 LRPAP1 LURAP1L MAEA MAOA MCTP1 MDFI MMUT MOB1B MRFAP1 MRFAP1L1 N4BP2 NAV3 NBEA
NBPF20 NDRG2 NLRP1 NRG1 NT5E NUDT9 NXF3 OR51B4 OTUD4 PAQR3 PAX8 PCGF3 PCLO PHACTR2 PI3 PI4K2B PKIB PLA2G12A PLCD3 PNLIPRP3 PPIF PPP2R2C PPP3CA PRDM9 PRMT5
PRR9 PTGS2 PTPN11 PTPRF PVR RAB32 RBMS1 RGP1 RGS12 RNASE7 RND3 ROCK1P1 RPL7L1 RPS6KA2 RRP36 RSAD2 RWDD4 SCNN1D SCOC SEL1L3 SEMA3C SERPINB2 SGMS2 SH2D5 SH3D19
SH3RF1 SLAIN2 SLAMF7 SLC31A2 SLC35B2 SLC45A4 SLC7A11 SLPI SPANXA1 SPANXA2 SPANXB1 SPCS3 SPINK1 SPRING1 SPRR2A SPRR2D SPRR3 SRP72 SULT2B1 SUPT3H TBC1D9 TENM1 TET2 TFRC TJAP1
TMEM33 TOMM6 TP53I3 TRAM2 TRAPPC11 TRIM39 TRIML2 TRPV3 TUBB6 UBA6 UBE2D3 UBE2J2 UBE2K USP38 USP46 USP53 WDFY3 WWC2 YIPF3 ZNF114 ZNF32 ZNF365 ZNF611 ZNF705G ZNF83
